Organism: Homo sapiens
Source: Enrichr library LINCS L1000 Chem Pert Consensus Sigs
Set type: genes differentially expressed after treatment with a drug or compound
Resource: https://maayanlab.cloud/sigcom-lincs/#/Download

Up-regulated or higher (247):
ZNF512B, SLA, HSP90AA1, CX3CR1, NME1, HLA-DRB1, TMT1A, SFRP1, DLK1, ENO1, NDP, PLK1, MSRB1, HOXC6, ADD3, MAGEA3, RRM2, NRGN, LMO2, EEF1A2, IFI16, TPTE, CEACAM1, GZMA, CHSY1,
CIAO3, EVL, AKAP1, DNM1L, LTF, CCNF, LDLR, HERC5, NVL, THUMPD1, LCMT1, UQCRC2, SPOCK1, STAT3, AGT, SCG3, PADI3, STIMATE, TBC1D9, DLC1, PPL, RSL1D1, AKAP7, GPI, RSAD2,
CKS1B, APOE, RTP4, CALD1, ZNF652, ZNF267, LAPTM4B, APOA2, IFIT3, BLM, BEX1, ACLY, HMOX2, NR2F2, PACSIN2, SOX10, ADO, MTUS1, KRT15, BTN3A2, KIF20A, UBE2C, GIMAP4, ATP6AP1, RAB11FIP3,
GYS1, PGRMC2, TNFSF10, SLC2A3, SLC47A1, CYBC1, METAP1, GSTM3, RAB5C, GBP2, MYH11, SYNM, UBB, CNIH4, CAMK2N1, IPO7, ZBTB16, C3, MARCKS, NKG7, INTS13, CGA, TPX2, PDE4B, CXCL14,
DKK1, RNF11, GABRP, NELL2, ZNF217, P4HB, KRT17, PIP, CARMIL1, STOM, ZNF586, COG7, LAMA4, FSD1, ENAH, EIF4G1, CRELD2, CENPF, ERO1A, JADE2, ATP1A1, KIF14, LGALS3BP, ACTA2, SORBS2,
APOBEC3A, MRPS7, NRN1, COL15A1, MAGEA1, COQ8A, ADH5, SKAP2, IGF2BP3, PLOD1, ROPN1B, NHERF1, ITGB6, NTRK2, NME4, TENT5A, CTSA, KRT14, ADM, CD59, NPTX1, KLHL3, CCNA2, SNX10, CDCA3,
ENO2, POLR3E, GDE1, TKT, S100A8, ZMYND8, HOPX, BIRC5, METTL9, PCOLCE2, HOXB7, HK2, TGFBR3, S100A7, KCTD12, PAICS, FAR2, CDC25B, HSPA8, HLA-DRA, DHTKD1, PLIN3, APOD, SV2A, BFAR,
RPIA, TMED3, MAOB, TMEM45A, EML4, CKAP4, ERAP2, SLC39A6, RGS4, SEPHS2, ARHGEF3, CLEC2B, KRT5, NEFM, SPRR3, KDM3A, MAGEA6, DIO2, STUB1, GSPT1, IFIT1, SMYD2, PGAM1, SGK1, ALDOA,
SLC25A6, MELK, GLUL, PSMD10, CASP10, JPT1, ZNF266, VPS35L, LAGE3, ADAM12, ADAT1, STX3, PRDX4, SMARCD2, HACD3, S100A9, LY6E, CSTA, SNAP25, RPL10, CRISP3, ALDH1A2, ARL6IP1, NID1, MAGEA12,
NARF, HLTF, QPRT, TACSTD2, CHGB, CARHSP1, AIM2, HILPDA, B4GALT5, PALB2, COG5, ITGA6, IARS2, TFAP2C, HS3ST1, RNF128, LPL, PROM1, ASB8, CLCA2, ATAD2, MCL1

Down-regulated or lower (248):
ACKR3, ADGRG2, ADIRF, AGR2, AK1, AKR1C2, ALDH2, ALDH3A2, ANOS1, ANXA3, ANXA9, AOC1, AOPEP, ARMCX1, ARMCX2, ASNS, ASPN, ASS1, ATP2B1, AUTS2, BAG2, BASP1, BCAM, BCL3, BLNK,
BLVRB, BTG1, BTG3, CA2, CACNA2D2, CAPG, CBLC, CCL11, CD9, CDC20, CDC37L1, CDC42BPA, CDH1, CDH17, CDO1, CELSR1, CFB, CHAC1, CHP1, CHRDL1, CLDN3, CLIC5, CLIP2, CLU, COL14A1,
COL16A1, COL5A2, COL9A2, COMP, CP, CPA3, CRABP1, CRABP2, CREB1, CREM, CRIP1, CTH, CUX2, CXCL3, CYP4B1, CYP4F11, DACH1, DEFA5, DOCK4, DOK5, DSE, EFNB2, EGFL6, ELN, EPB41L4B,
EPHB2, EREG, FADS3, FAM107A, FAM171A1, FBN2, FMO3, FOXF1, FSTL1, FTH1, GAB2, GADD45B, GALC, GAS6, GEM, GGH, GNAI1, GNAS, GPR137B, GPR183, GPX3, GREM1, HGF, HIVEP1, HSPG2,
HTRA1, IL11, IL1R1, INSM1, ITM2C, KLK11, KLK6, KLK7, KLK8, LACTB2, LCN2, LDOC1, LGR5, LIPG, LPAR1, LRIG1, LRRC17, LTBP4, LXN, LYPD1, MAGED1, MAGEH1, MARCKSL1, MATN2, MECOM,
MFAP2, MID1, MLPH, MN1, MRPS16, MSLN, MT1E, MT1F, MT1H, MUC13, MUC2, MYB, MYRF, NEBL, NECTIN3, NMU, NOTCH1, NPC2, NPEPL1, NR3C1, NXN, ODC1, OLFM4, OLFML2A, PAK1IP1,
PCDH1, PCDH9, PCP4, PDE10A, PDGFC, PFKL, PGGHG, PHACTR2, PHLDA2, PHYH, PLA2G2A, PLA2G7, PLAAT3, PLGRKT, PPP1R13B, PRPF4, PSIP1, PTGDS, PTPRD, RAP2A, RARRES2, RCL1, REG1A, REG1B, REG3A,
RELB, RFK, RGS3, ROBO1, RPS6KA2, RRAGD, S100A6, SATB2, SCNN1A, SDS, SEC14L2, SELENBP1, SERPINB9, SH3BGR, SH3BP4, SH3GLB2, SIK1, SIX1, SLC16A6, SLC22A3, SLC38A1, SLC39A8, SLC7A11, SLCO1B3, SOX11,
SOX9, SPIB, SPIN1, SPINK4, SPINT2, SPON1, SRD5A1, SST, STC2, STEAP1, STK38L, SUPV3L1, SYBU, TACC2, TBL1X, TCEA1, TCEAL2, TENM3, TGFBI, TGIF1, THBS4, TIMP1, TM7SF2, TMPRSS3, TMSB15A,
TNFAIP2, TNFRSF21, TNNT1, TPBG, TPD52L1, TPSAB1, TPSB2, TRIP6, TRO, TSPAN15, TSPAN8, TTC39A, TUBB6, TXN, UCP2, VEGFA, WDR41, WFDC2, WLS, WT1, ZFP36L1, ZG16, ZNF423

Set: TMP-269
